Organism: Rattus norvegicus
Source: Enrichr library TG GATES 2020
Set type: genes differentially expressed in rat or human cells and tissues after a compound
Resource: https://toxico.nibiohn.go.jp/english/

Genes (330):
Scamp5, Adgre1, Cep76, Gimap4, Alas1, Pold1, Cdt1, Phgdh, Foxm1, Cyfip2, Rtp4, Ifi44l, Nup43, Fasn, Pdcd4, Tcf19, Slc22a25, Gpnmb, Hsp90ab1, Cmpk2, Slc25a15, Cers6, Apmap, Atg4d, Pf4,
LOC100912093, Mcrip2, Pold2, Pde4b, Tubb5, Mcm6, Rfc3, Chek2, Asf1a, Igsf6, Trim37, Akr7a3, Hopx, Por, Klf12, Pou6f1, Txnrd1, Slc3a2, Trpc2, Lsm2, Insig2, Slco1a4, Avpr1a, Ddias, Ncapg2,
Oaf, Rpf2, Slc35e3, Psip1, Epb42, Ccdc77, Adh1c, Uri1, Bcat2, Orc6, Pclaf, Atr, Id4, Isg15, Sgpl1, Cyp2j3, Krt19, Crebzf, Ugt2a1, Il13ra2, Zwilch, Pak1ip1, Gmnn, Bmpr2, Mgam,
Pola2, Pole2, Coq10a, Ipo5, Dut, Gtf3a, Tmem140, Htatip2, Rsad2, Ca3, Fabp5, Bcl7c, Zfand2a, Ephx1, Rrp7a, Nup205, Tyms, Nolc1, Plek2, Ndfip1, Rad54l, Tsr1, Uggt1, Gstm2, LOC102552343,
Ccdc34, Gadd45b, Abcc3, Nat8, Eeig2, Fads2, Rcc2, Gins4, Crppa, Bcl6b, Sorl1, Mcpt1, Dsn1, Creg1, Napsa, Mxd3, Ncaph, Wdhd1, Thrsp, E2f1, Gldc, Cenpk, Psat1, Rdx, Rpa2,
Tuba4a, Fgl2, Chaf1b, Bysl, Naa10, Selenop, Sesn1, Mx2, Usp1, Dnajc9, Hnrnpa2b1, Dennd2a, Cdk2, Slco1a6, Arl13b, Mcm3, Tomm5, Tk1, Meox2, Nop56, LOC501038, Dnajb1, Chtf18, Nasp, Gclc,
Tep1, Exo1, Arpp19, Cpt1a, Acox2, Mmgt1, Nqo1, Cryl1, Etfrf1, Trim5, Gsta3, Timm8a1, Psmd1, Steap3, LOC102554026, Plpp3, Clec14a, Atp1b1, Esco2, Polr3g, Ezh2, Pcna, Gbp2, Pbk, Cyp8b1,
Mcm4, Rfc4, Anapc15, Aif1, Blm, Bkgd, Dixdc1, Lgsn, Nme6, Zwint, Nop58, Apol7a, Slc17a3, Psmd14, Ddx60, Aunip, Cenpl, Nup85, Myl4, Mx1, Mnd1, Mms22l, Lyst, Nup93, Gpx2,
Phlda3, Otud7b, Cdc45, Cd5l, Nsd3, Gstm4, Sri, Tnfaip8l1, Ugt2b1, Rad18, Gpd1l, Asf1b, Ccne1, Fmo1, Cxcl10, Mrto4, Cldn10, Nxt1, Gpsm2, Gclm, Mtmr7, Apex1, Hmgcr, Cdca7, Cenpq,
Tcp11l2, Aen, Ifit3, Impdh2, Slc26a1, Pbdc1, Ptprc, Pgp, Zdhhc2, Ube2t, Fen1, Cdca5l1, Tinf2, Cstf2, Naa40, Mgll, Me1, Timm9, Dtymk, Slfn3, Dctd, Rbm5, Pcmtd2, Mgme1, Ugt2b,
Rrm1, Mdm2, Gpatch4, Hirip3, Ptrh2, Usp42, Cyp3a23-3a1, Acyp1, Trib3, Pex19, Slc25a28, Fkbp11, Tatdn2, Gch1, Gpt2, TMEM167, Jrk, Vav2, Prim2, Ugdh, Dhx58, Tmpo, Foxp1, Pptc7, Mlec,
Prkcb, LOC100911030, Gbp7, Lmnb1, Pabpn1, Atad2, Psmg2, Ccnl2, Wee1, Ska1, Hat1, Gins1, Pla2g12a, Reep6, Rfc5, Mcm5, Hycc2, Slc16a6, Dtl, Tmem163, Hspb8, Tmem97, Siva1, Slc24a4, Chaf1a,
Clec2l, App, Plekhn1, Casp3, Uhrf1, MCHM2, Dact2, Psmc3ip, Negr1, Gsr, Cyp7a1, R3hdm2, Stbd1, Nap1l1, Pklr, Mcm7, Rfc2, Psmd5, Dscc1, Lig1, Gpr19, Fgf1, Ccne2, Rnaseh2b, Cltb,
Rbm39, Nectin2, Zfp367, Srxn1, Aldh1a1

Gene set: 24hr diltiazem
